Set: PAPOLA
Organism: Homo sapiens
Source: Harmonizome dataset CM4AI KOLF21J CRISPRi Gene Perturbation Atlas
Set type: gene perturbation
Association: gene-gene perturbation associations by differential expression of gene A following perturbation of gene B
Measurement: gene expression by RNA-seq
poly(A) polymerase alpha. The protein encoded by this gene belongs to the poly(A) polymerase family. It is required for the addition of adenosine residues for the creation of the 3'-poly(A) tail of mRNAs. Alternatively spliced transcript variants encoding different isoforms have been found for this gene. [provided by RefSeq, Oct 2011] (NCBI Entrez Gene Database, 10914)

Increased expression (231):
WEE2, OSGIN1, BLK, CLEC19A, OR10A2, C8orf48, MTTP, PDE7B, ARHGAP30, FETUB, CHGB, KHNYN, NANOS2, PRR23C, FER1L6, SIX2, FAM90A26, HMGCLL1, ENPP6, CD5, TNFRSF13C, CDH5, NPPC, ENTHD1, TUBB8,
GABRA1, TNFSF13, SPINK14, IQCF2, LRRC61, MUC21, NCCRP1, PTK6, BMP3, TSHZ1, TMC2, THSD1, NPIPA8, S100A7, DLL4, GPR26, ALPK2, RFPL3, RAPSN, CA9, PTGER3, TDRD1, OR2AJ1, LCN10, MEIKIN,
GSTT2, P2RY4, SPMIP1, H3-5, QARS1, NUP42, HPS1, CD300LF, PNLIPRP2, FOXN4, APOBEC3H, LMNTD1, TMPRSS3, TTLL13, H2AC13, PLPP4, OR56B2, EPCIP, CFAP97D2, CD8B2, GREP1, FYB2, MUCL3, DNAAF6, TEX46,
DEFB131B, PROC, SAG, SPATA22, THPO, WNT11, ERVFRD-1, CCDC13, CFAP99, ARL5C, IFIT2, DMP1, IL12RB1, OR2A1, DMBX1, NHLRC1, RASAL3, KCND1, VSIG8, F5, CSAG1, HNF1A, LTF, GDF7, UTS2,
RGS21, CELA2A, SULT4A1, GFI1B, F2RL2, AKNAD1, NPHS2, SH2D4B, ATP6V1E2, CAGE1, ENTPD8, C22orf42, TCP10L, PLET1, SLC52A1, ARHGAP20, DNAJB12, LCNL1, ADGRA1, RSPH10B2, CYP2A6, MAP3K19, CAMK2A, HPX, OGT,
IFITM5, MUC13, PENK, EFCC1, IL24, MEPE, PPP1R27, TMEM255A, SLC17A6, SLC36A2, GOLGA8N, AMT, IL9R, VWA3B, ISLR, DHH, SLC22A24, ZCCHC18, ITGA8, FSHR, ZC3H11D, CTXN2, GSDMA, PDCL2, TFAP2E,
COL11A2, LKAAEAR1, LRRC74A, GNG8, ROM1, APOA1, GPD1, CMPK2, LIMS3, PLGLB2, NCR3, TAF5L, KCTD4, PRRX1, PYHIN1, RXRG, GRAPL, NKD2, TPH1, FXYD2, TICAM1, SLCO1C1, TMEM81, CDC42EP4, ZNF431,
ST13, ZNF837, STX19, SDR42E2, PLEKHF2, FAM90A1, NMBR, ADGRL3, AGPAT1, PPP2R5E, SPDYE3, TRPM6, ACTR3, JRK, CATSPERB, ACSS1, SERPINI1, EPPK1, RPL37A, TSHZ2, PALS1, HSBP1, LMNB2, ZNF786, DTD1,
ZNF93, EDA2R, USP4, LAMA2, BAIAP2, STRN3, AFG3L2, ESRP1, RPL41, STK38, CDH2, FTSJ1, PPP1R11, SERGEF, RNF14, NAPA, ZFP64, ECH1, DNAJB9, FAM171B, TTC19, PPIL4, GABRP, RFC3, TSSK3,
MAP4K4, ZXDB, DCLRE1B, ARL6, EWSR1, MAT2A

Decreased expression (114):
NRG1, CASP8, PAPOLA, TMEM196, ADORA2B, FUT9, PM20D1, KLK1, GLRA1, IFT52, HCCS, ESRRB, TLE1, KBTBD2, PATL2, ABI3, STK32A, TMEM278, APOBEC2, MAN1A2, PROSER1, NDUFAF7, GNAI3, ZBED11, SCN8A,
DDT, DCLK2, SPINK2, CCNE2, CALCR, COX10, KDR, MAD2L1, TMEM256, TNFAIP8, JADE1, PCSK1N, CACNG4, GRAMD1B, ZC3H15, TOX3, HARS1, DDX60, MDH1, THRAP3, TTC14, RLF, ANGEL1, LPIN1, CD151,
TRPC7, STX11, MASP2, TRIM17, ZNF441, RSPH14, CPED1, MROH5, CHADL, NPIPB9, NR1I2, AGT, INSYN1, TRIM73, GPR78, ACADS, TP53INP2, ACTR3C, TTLL2, CLRN1, ABCG4, BTBD19, CCDC74B, KLF5, DDR2,
TAPBPL, HSD3B7, RNASEL, CD177, RGPD5, CASP3, YPEL3, ARLN, RSAD1, PRPF3, LITAF, JUP, FKBP5, EMC8, FAABTP, ADAMTS2, SPRYD4, PDXK, GSKIP, TM7SF2, CCDC47, TEAD2, FYCO1, ZNF691, ZNF665,
VPS29, DDAH2, LRR1, ROR1, HAUS3, OST4, IFIT1, TMEM141, ZSCAN12, ITFG1, PTGES3L, RNF169, TEX14, DNAJC14
